Organism: Homo sapiens
Source: Enrichr library LINCS L1000 Chem Pert
Set type: genes differentially expressed after treatment with a drug or compound
Resource: https://clue.io/

Up-regulated or higher (85):
ABL1, ACP1, ACTN2, ADD3, AKAP8L, AMIGO2, AP2S1, ATP11B, AURKA, BMP8A, BSPRY, C1orf56, C5, CACNG4, CCDC30, CCL25, CDH3, CFAP410, CHST5, CNGB3, CNTN1, CRTAP, CSHL1, CTDP1, CXCL10,
CZIB, DICER1, EDA, EID1, EIF2B2, EML3, ENSA, EPAS1, EPN2, FGA, FGF14, FHL2, FNBP1, FRS3, FSCN1, GADD45A, GDI2, GID8, GNG12, HEXA, HSD17B11, HSP90B1, HSPH1, IARS1, IGF2R,
IGFALS, IGHM, KNL1, MAPKAPK5-AS1, MCOLN1, MELK, MVB12B, NREP, OSER1, PDE4DIP, PDIA5, PHGDH, PLSCR2, PPP2R5D, PRB1, PRKAG2, PSG1, PSMB8, RFPL2, RFX1, RIMS2, RITA1, RPA2, SLC29A1, SNX6,
SSBP2, STIMATE, TAF1C, TBC1D1, THAP11, TMEM39B, TRPM3, VEGFA, YJU2, ZNF586

Down-regulated or lower (53):
ABCC5 ABCC6 ABCC8 ADAM11 AMN AOX1 AP1M2 APC2 AQP7 ARMH3 ATG9A BICD1 BLCAP BNIP3 CBX8 CCDC33 CCHCR1 CDC25B CDC42EP4 CHL1 CHP2 CLCA2 CLEC7A COL4A1 COL4A3
COMMD8 CPN2 CTRL DCAF6 DPT DYRK1B EFCAB11 EIF5A EPAS1 ERAP1 ERN1 ESR1 GABRG2 GFRA3 GRM1 GSTZ1 H2BC8 HAT1 HTR5A ITCH ITSN1 NUP93 OGFRL1 PPFIBP2 SKIC2
SPAG7 UTP25 XBP1

Set: CPC004 HCC515 6H-geldanamycin-10.0
